Organism: Homo sapiens
Source: Harmonizome dataset LINCS L1000 CMAP CRISPR Knockout Consensus Signatures
Set type: gene perturbation
Association: gene-gene associations by differential expression of gene A following perturbation of gene B
Measurement: gene expression by L1000 assay

Increased expression (250):
ALDH1A1 MAP7 FIS1 BMP4 HSPB1 GPRC5A DKK1 CXCL8 ANXA1 F3 XIC CASP2 SOX9 SERPINB2 PERP LTF TEX10 ABLIM1 S100A8 SPRR3 CNTN1 AKAP12 IRF6 EIF5A TIMM22
JUNB SRC S100A9 FBN2 SLC12A2 VTCN1 LXN NEBL KLK5 POLR2D TM4SF1 AKR1C3 HSPA1A S100A7 KRT5 TCN1 GABRP GPX3 FABP5 TNFSF10 RGCC PDCD4 STK39 CLU BASP1
FCER1A CD34 MYOF TAGLN2 FAM107A CDCA4 KLK6 SLC5A6 SERPINA3 GALNT6 KDELR3 ANXA3 CHAC1 AP1S1 IGFBP6 IL1B RHOB FHL1 ATP6V1G1 GSTO1 ISG20 MT1E BLNK TSPAN1 QDPR
SPOCK1 NANS IL1RN ZFP36L2 MCTP1 SCGB2A1 TFPI2 SLC38A1 CLTB KLK10 GUCY1A1 CD44 SAT1 MYO5C SCD BIK BBLN ECM1 KANK1 KRT19 EIF6 EMP1 IL1R1 SQLE BSPRY
VSIG4 FOXC1 AREG IFITM3 ASAP2 MT1X KRT23 CXCL5 AFTPH CDC42SE1 CORO1C MT1G NFATC3 EIF2S3 MT1H DACH1 RND3 TGFBR2 TRIM29 SLC2A10 ZKSCAN1 DEFB1 FABP7 TMBIM1 PDE4B
DHRS3 ORC5 ATP6V1F PTBP3 PRG2 PPP1R3C MRPS16 DAB2 ALDH3B2 CD59 SCGB1D2 ZNF91 IDH2 SWAP70 FST CST3 LGALS1 DEPP1 TGM2 HTRA1 PDCD10 STXBP2 CSTA MPO ACP6
PSMB7 ROBO1 NTRK2 SLCO4A1 FAM171A1 ANXA2P2 NDUFA8 HMGCS2 ASRGL1 TM9SF3 CEACAM1 UPF2 COG5 LEPROT TBC1D9 HEBP2 GALNT14 DHX32 TMOD3 MECOM VNN1 MGLL GRIA2 HILPDA DRC9
MMP7 PABPC3 PALMD LTBR TSPO APH1A CRK SIRPA RAB32 PTRH2 EPAS1 ENPP2 ZNF430 GOLT1B PYCARD F5 CLC CD14 PROM1 ITGB4 ETHE1 PUS7 PFDN5 LOX PSMC2
PLIN3 AZGP1 MT1HL1 WWC1 BTF3P11 IFITM2 HMGA1 FNDC3B CEMIP COPS7A FRMD4B S100A11 EIF3E PIP ERP44 WAPL CYBA ARPC1B SHTN1 TRAF3IP2 TGFA HBP1 PAX6 TKTL1 PTHLH
PLTP OPHN1 ICA1 DLX5 CXCL1 MYOC RGS10 COPA PIK3IP1 NRIP3 ESRP1 MLF2 RRAS BHLHE41 TMEM243 CDC123 DNAJC2 HK2 PGC COPE ACSL4 IGSF1 BMP6 TPM4 ADM

Decreased expression (249):
LSM5, HS2ST1, XPO7, WT1, MAGEA3, SELENBP1, DNAJA3, NID1, PAN2, NELL2, BCHE, ADO, CA2, RPS4Y1, EGR2, KCNN2, HOPX, CXCL9, FBXO11, ADCY9, GAS1, CCL5, HERPUD1, TMEM158, DMD,
KDM5D, EIF1AY, ADAT1, SSBP2, ZFPM2, TUBB2B, FZD5, FGG, IMPA2, THY1, PRDX2, KANK2, KRT1, FECH, TOX3, UGT2B17, MAGEA12, CXCL11, CMAHP, SATB2, MFAP3L, C7, SFTPB, PAEP, MFHAS1,
SLC6A8, MYBL1, CHKB, RRS1, MATN2, NETO2, HNRNPH3, RGS1, MARCKS, CDC42EP3, SFTPA2, RBL2, LAPTM4B, MICAL2, CALCA, COL11A1, MDFIC, SLC75A1, AQP3, ARL6IP1, PDPK1, L1TD1, GBP1, POGLUT2, PODXL,
GREM1, DNMT3B, ITGB2, STUB1, CD81, MUC5B, KCNS3, HMGB3, PDLIM2, GSTM2, CYP2B6, CD200, CCNA2, NAAA, RBM38, SLC20A1, GREB1, CLIC2, LAMP1, ALAS2, SLC4A1, MUC4, MARCKSL1, LGR4, SLC35E2B,
TAF4, PLAT, SLC24A3, DLK1, SMYD2, DPYD, CBS, ITGA4, CDH11, ATP6V1D, ADGRF5, KBTBD11, ERLIN2, NREP, NHS, PER3, ENTPD4, FAM13A, NVL, ZNF512B, HIC2, SFTPC, GSTM1, PTGER3, TSPAN12,
TSFM, COL3A1, NEFM, JCHAIN, ATP8A1, TMEM255A, BPHL, HNRNPA3, DOCK10, TMEM176B, XK, SS18L1, CHN2, IL11RA, HCFC1R1, TM7SF2, ENO3, LIN28A, ENPEP, NUSAP1, LEF1, SORL1, PPP3CA, ANK2, GOLGA8A,
SERPINE2, DACT1, IKZF1, ANKS1A, TNFRSF10B, CYP2A6, LRP12, TNNT1, EGR3, DPYSL3, COL14A1, ALDH3A2, BTN3A2, KCNK5, GRB14, IGFBP5, OBSL1, PPP1R12A, HEPH, AHSP, ALOX5, PLXDC1, KRT15, BTN3A3, KIF20A,
INAVA, PDZRN3, GSTA4, PIGK, HPGD, ADCY7, SPG7, LY6E, PLAAT4, PRF1, ENGASE, SOCS5, PLCB3, LGSN, ST3GAL6, SCUBE2, TOMM20, ADCY1, PLCE1, CSAD, HMGN3, RCAN1, ISLR, NPY1R, FBP1,
VCAM1, REV1, LARS2, WWC3, FGF13, GCH1, KRT8, COL10A1, PCGF2, TMCC2, GZMK, AVIL, SIDT2, NUP107, MAT2A, IRS1, AVL9, ERBB3, CAPN2, TSPYL5, COL5A1, HNMT, CCNE2, EPPK1, TNFSF4,
COL7A1, CBR4, IL2RG, TBC1D4, KDR, RRM2, DRC8, CDC20, PWWP3A, GTF2H2B, PLS3, CTSH, DKFZP586I1420, PTGDR, HSPA13, EMP2, ANKRD10, PTGER4, MPHOSPH9, CCL13, MIS18BP1, MGAT2, SEMA4C, CD99

Set: GRK6
G protein-coupled receptor kinase 6. This gene encodes a member of the guanine nucleotide-binding protein (G protein)-coupled receptor kinase subfamily of the Ser/Thr protein kinase family. The protein phosphorylates the activated forms of G protein-coupled receptors thus initiating their deactivation. Several transcript variants encoding different isoforms have been described for this gene. [provided by RefSeq, Jul 2008] (NCBI Entrez Gene Database, 2870)
Link: https://ncbi.nlm.nih.gov/gene/2870
